Organism: Homo sapiens
Source: Harmonizome dataset LINCS L1000 CMAP Signatures of Differentially Expressed Genes for Small Molecules
Set type: small molecule perturbation
Association: gene-small molecule associations by differential expression of gene following small molecule perturbation
Measurement: gene expression by L1000 assay

Increased expression (161):
1060P11.3, ABCA5, ABCC3, ABCG1, ABHD11, ACSM3, ADAM12, AGR2, AHNAK, AKAP9, ALDH3B1, AMIGO2, ANKRA2, ANKRD36B, ATP6V1B1, BACE2, BNIP3L, BTG1, CALCOCO1, CCNG1, CD55, CDC42BPA, CDKN1C, CEACAM6, CEMIP,
CHI3L1, CLDN4, CLIC5, COBL, CPD, CRIP1, CST1, CTSL, DEFB1, DEPTOR, DNAJC12, DUSP1, DUSP14, DUSP4, DYNLT3, EEIG1, EIF4B, ELF3, ENPP4, ERBB3, EYA2, FAS, FAXDC2, FKBP14, FOXO3,
FOXO4, FTH1, GATAD1, GCC2, GCNT3, GDF15, GLRX, GPNMB, GPR137B, GPR37, GRB10, GRB7, GULP1, GUSBP3, H1-0, H2AC6, H2BC5, HBP1, HNMT, HNRNPA1, HNRNPD, ID4, IGBP1, IRS2, ITGB5,
ITPR3, KCNN4, KHDC4, KLHL24, KYNU, LAMP2, LCN2, LEFTY1, LGALS3, LINC00342, LOC100272216, LONP2, LOX, LXN, MAFF, MGLL, MLPH, MVP, MXI1, N4BP2L2, NCK2, NCOA3, NEAT1, NMRK1, NT5C2,
NUCB2, OFD1, OPN3, PAPSS2, PCCA, PDLIM5, PIK3IP1, PILRB, PLAGL1, PLCB4, POLR1D, PPFIBP2, PRSS8, PTPN12, PTX3, RAB9A, RAP1GAP, RGS10, RIOK3, RPL36, RSRP1, S100P, SAT1, SCGB1D2, SCGB2A1,
SCNN1A, SCYL3, SECISBP2L, SERPINE2, SFRP4, SH3YL1, SLC19A2, SNHG32, SPDEF, SQSTM1, SRGN, SRPX, STAR, STAT6, STXBP2, SULT1A1, SULT1C2, TAF1D, TBC1D15, TCN1, TFPI, TMEM63A, TOB1, TOM1L1, TRAF5,
TRIM2, TSC22D1, TSC22D3, TTC17, TXNIP, VAT1, WASHC4, WDR45, ZKSCAN1, ZNF277, ZNF451

Decreased expression (132):
MGP, IGLJ3, HPRT1, FGFBP1, UBE2C, BCHE, MELK, LAGE3, PBK, HSPA1A, TYMS, FEN1, ZWINT, UBE2S, FGL2, SDF2L1, CCND2, CCL2, EFEMP1, IGHD, PCP4, BMP2, NREP, CXCL9, RCAN2,
CYB5A, KIF18B, CORO1A, RIMS3, IGKV4-1, GINS1, DCK, CCNA2, MYCBP, NUSAP1, DTL, GUCY1A1, TUBB, KPNA2, CKS2, OIP5, EZH2, MAD2L1, LMNB1, NDC80, CDC25A, MCM10, AURKA, PRPS1, SKP2,
HOPX, POLR3K, SCD, DONSON, RANBP1, SULF1, ASF1B, CDC42, CTPS1, IGL, ATAD2, KANK1, BIRC5, JCHAIN, SPRR1B, TACC3, MICAL2, TPX2, MCM4, RRM2, MYBL2, TCF4, CCNE2, SRM, KRT5,
PYCR1, IGKC, LBR, BARD1, RTN1, PDE8B, IGLV3-19, CENPA, ID3, IGHM, ARHGDIB, SUV39H1, RGS5, SPC25, P2RY14, CXCL13, NELL2, EBP, KRT6B, SPRR1A, GBP1, SMC4, PRKCB, PARP2, ENO1,
CENPU, STMN1, PRMT1, SMC2, GINS2, RFC3, PTGS2, CDK1, ATP1B1, VRK1, LMO3, PCLAF, CDKN3, TMPO, TMEM97, HLA-DQA1, SFN, TUBG1, PLAC8, NSD2, TOP2A, SLBP, PPIC, IGKV1-5, SLC16A1,
ID1, NCAPG, NCAM1, IGLV2-23, PHGDH, LMO4, KRT6A

Set: BRD-K68174511_torin-2_SKBR3_24_h_1.11_um
